Organism: Homo sapiens
Source: Harmonizome dataset LINCS L1000 CMAP CRISPR Knockout Consensus Signatures
Set type: gene perturbation
Association: gene-gene associations by differential expression of gene A following perturbation of gene B
Measurement: gene expression by L1000 assay

Increased expression (249):
BAMBI, CLTB, AREG, ALCAM, MT2A, EIF5A, COG7, CA2, ADD3, CXCL12, SPRR3, S100A8, MT1H, TFF1, MAL, CXCL8, CAPG, DEFB1, MT1HL1, S100A7, CSTA, BMP4, MT1F, S100A9, MT1X,
MYOF, TP53I3, SGK1, KRT5, PROS1, AOC1, FAM171A1, CAMK2N1, LXN, SLC2A10, RGS10, MT1G, THBS2, PADI2, IFI27, MT1E, PIGP, PI3, CEMIP, ATF3, SAT1, HTRA1, NEBL, CAST, LCN2,
RCAN1, CHST15, PTGER4, CRELD2, DAXX, C1orf54, BMP7, ADAMTS1, MYL6B, ADM, DNAJC6, CNOT4, KCNJ16, MUC5AC, TNFSF10, BHLHE41, PCLAF, TPBG, IER3, DNAJB9, FRMD4B, RGS4, NT5E, CEBPD, ATP6V1H,
KLF4, BCL2A1, DKK1, GPR137B, FOS, KLK10, MSRB2, MME, CLDN8, CDKN1A, MMP12, ERAP2, S100A10, ASAP2, CDH1, EDN1, RPL26L1, OPTN, SPRR1A, DAB2, HCK, KRT6A, EVI2A, IVNS1ABP, GNAS,
CELSR2, PTGS2, PRRG1, GPX1, CNN2, HSBP1, INHBA, CST7, MAFF, XBP1, RAB29, CAPN3, HLA-DRB1, KRT13, FIS1, RNF128, DPEP1, DIAPH2, HSPB1, HSD11B2, ICAM3, IL1R2, CLIC3, MAP1LC3B, NANS,
TARP, FGFR4, ISG20, TMEM176A, TNNT1, CFI, ATP10B, PITX3, MRPS33, PLAUR, PTPRO, NPIPB3, RHCG, CFDP1, HSPD1, CD74, KRT6B, DUSP1, COPS6, RPS27L, FAM162A, CYBA, SLC16A4, GUCY2C, HSPA2,
ANXA1, SERPINB1, SERPINA1, CTSD, DHRS9, NDRG1, RIPK2, TNFAIP3, PF4, THBD, TCN1, SLPI, GPX2, MYO5A, FZD6, FXYD3, TM9SF3, PPIF, PKM, PPA1, ECM1, CEACAM5, BUD31, SERPINB8, TRIM29,
SULT1B1, LGALS3BP, BLNK, LGALS3, ANXA2, RNF167, GSTO1, ZNF430, GPRC5A, TMEM50B, LDB3, CTSS, ERLIN2, OSTF1, STON1, IL1RN, STMN2, PTHLH, PYCARD, TARBP1, SYT1, SMAGP, PDE4B, CNTN1, HSPH1,
FDX1, TFF3, GALNT6, NRCAM, TLK2, RPP40, SP100, GNAI1, LEFTY1, CLDN7, SPRR2B, MVP, TAC1, SLC17A5, IL17RA, MZT2A, TSPAN1, NDUFC1, MRPL40, GPNMB, ASXL2, RAC2, ANXA2P2, SCNN1A, COX5B,
CDH6, PABPC3, JUNB, EAF2, IFI16, LITAF, FOSB, CTSG, KLK6, ATP6V1F, AK4, FOLR1, RAB32, CLCA4, AKAP12, KRCC1, IL2RG, CIAO2B, SIRPA, TIMM8B, SH3BGR, KRT8, CRYBG1, GNAL

Decreased expression (250):
SSBP2 HOPX SFTPB RAPSN KANK2 GNA11 SKIC2 HS2ST1 HMGCS1 USP7 AGR2 NFATC3 CROCCP2 RAMP1 GSTT1 TMSB15A SPRED2 INPP5A TENT4A LUC7L3 SUB1 CNN3 DCLK1 STK26 RBPMS
HCRT BTBD3 ELOVL5 ALOX5 CD320 MGP EML3 SLIT2 NEAT1 CYP4B1 SLC24A3 LGR5 LPCAT1 SPRY1 ACSL1 FCER2 TGFBI MFHAS1 ALDH2 ARGLU1 CSRP3 CPM PMP22 PLCB3 SMCHD1
MAOA TGFB1I1 KRT7 ARHGDIB GABRE TBL1X GLS OTUD3 PRDX2 ACTL6A CPB1 CRY1 NELL2 DVL1 ATP1B1 CCL19 IFI44L PGC FAM117A CCL13 KCNK3 BMI1 NDP ATG4B RBM26
MGLL RFTN1 ARHGEF40 UBR4 SCRG1 DAPK1 TCIM IMPA2 IQGAP2 ANKRD10 AGAP1 CP DNAJB6 RIN2 NBPF10 MEST NES AQP3 BCHE RXRA VAMP1 CYTH1 ANOS1 CHST2 CCDC69
WWC3 TMEM158 DICER1 LGR4 FADS1 FAM13A IGFBP1 SLC37A4 SKP2 PAEP DEGS1 XPO7 COL3A1 NEFH DAZAP1 LIMCH1 KLC1 DNMT1 MAEA CLGN NFIB ACACA RERE MPPED2 PTP4A2
ADAMTS3 PDK3 TARDBP ALDH1A2 FUBP1 PNISR RRS1 YEATS4 STK25 CAMKK2 FASN DDAH1 FGFR1 TBCD RPS4Y1 EIF4G1 GSTA4 SELENOP TACC3 RUFY2 ZNF22 METTL3 AKR1B1 UXT CERK
LPIN2 U2AF2 MAF SFTPA2 BAD NPM3 MOCOS NAA40 ZBTB16 ABCC3 FJX1 GNG11 AMD1 IGHMBP2 INSIG1 TRAF5 B4GALT3 TLN1 KIF18B NID1 HNMT ARL4A SEPTIN2 SNX1 LUM
CTSZ PHC1 HOXA10 GAL PAFAH1B1 GNAO1 COL4A2 ADGRF5 TIA1 RAD21 SCAF4 EIF3B ABCB6 IRAK1 LMO3 CCNL2 DIO2 MRPS30 CDC7 ANGEL2 PCNX4 ICE1 DGCR8 MFAP4 USP32P2
CCR1 CDC25B KCND3 DNMT3A CHI3L2 PLAAT3 ACKR1 TXLNA MAN1C1 NXN RPL10 ADARB1 TMEM267 EZH2 NFE2L3 NAXD CDKN2C E2F8 MCM3 FASTKD3 CLTA VEGFA FNDC3A ZNF432 NDNF
COPS7A OLFM1 CTBP1 TFAP2C C1QB RAD51AP1 UNC13B SOX9 GCLM BRIX1 SRD5A1 ZFP36L1 RRAGA TNS1 EMP3 FANCL USP48 GGA1 SMAD7 AMIGO2 NCOR2 ECT2 MAP3K4 EPS15 TRMT11

Gene set: MYO1F
myosin IF.  (NCBI Entrez Gene Database, 4542)
Link: https://ncbi.nlm.nih.gov/gene/4542
